Organism: Homo sapiens
Source: Enrichr library RNAseq Automatic GEO Signatures Human
Set type: genes differentially expressed between conditions of a GEO RNA-seq study

Up-regulated or higher (250):
GSTCD, UBA6, GLO1, UBE2T, ERCC6L, TBC1D1, ZNF569, RAB23, SAMD4A, RRM2, OSBPL6, DDIAS, RCAN3, TRPM2, PAQR3, TAF7, SPCS3, TMEM209, SYNE1, ZFP28, EPB41L3, DSEL, PDE1C, NMD3, AP1S2,
FAM177A1, IL1RAPL1, H2AC17, FTSJ1, GCNT1, BMPR1B, TRIP13, ZNF607, TRIM36, ZNF300, H1-4, HAS2, FEM1C, TMCC1, ADAMTS1, GOPC, H4C3, PDGFC, LNPK, FGF2, BRIP1, SELENOI, AP005901.1, MMS22L, NEMP2,
LYAR, CDK1, TMEM47, GSTO1, CDC42SE1, PLAUR, E2F7, TMEM245, SCG5, ZNF45, CCP110, KLF6, RP11-529A4.4, SDCCAG8, UBA2, CHUK, GMNN, MARCHF3, H2BC11, CEP170, BARD1, LMBR1, H2AC6, RIGI, NOC3L,
TCF19, MYO5A, RAB3B, UBE2W, CCN1, ADRB2, PLS3, AZIN1, ORC6, NABP1, RGMB, FABP5, ZNF91, NUP50, TLN2, APCDD1L, YWHAH, IPO7, KCNQ5, H2BC3, CCN2, MASTL, MICAL2, MGAT5, H2AC8,
UTP25, PPIL1, KIAA1328, OSTF1, LIN54, ABL2, SGMS2, BRIX1, NCAPG, CNDP1, LBR, EIF5A2, ZNF681, PI4K2B, BTBD3, CENPI, UAP1, BRCA2, GPR63, CDCA4, BLZF1, SNAPC1, RAD18, BPNT2, ZNF841,
ZNF724, PDCD1LG2, RRM1, RPA2, SKA3, RAD54B, RABGEF1, NUP153, INPP5A, ARHGAP19, SEC23B, MAPK9, NLN, PALM2AKAP2, NUDCD1, POLH, RND3, PGM3, IPO5, CD59, SPTLC2, OR2T4, ESCO2, BAZ1A, CENPK,
SGCB, KATNAL1, MB21D2, GADD45A, G3BP1, DPH3, PLGRKT, MGLL, ZNF585B, HLTF, DIRC3, STPG1, FGF1, UBR7, CTPS1, TMX3, H2BC5, TNNT1, ZNF736, USP1, RBMS3, SKA1, EPG5, ERI1, LRRC8C,
SOAT1, NUP58, SNX24, ADAMTS6, TMEM18, CTSK, MYL12A, HS3ST3A1, CDCA5, ZNF274, WDFY2, CEP15, SLC71A2, JPT2, SPIN1, C2orf69, AC013461.1, ABHD5, SELENOT, DIAPH3, ZNF404, PLK4, ABCB10, GJC1, OXTR,
HAUS2, ITGA6, ZNF527, SDC4, ADTRP, ZNF432, H2AC19, TRMT6, MSN, MELK, NEIL3, DNAJC5, KATNBL1, CEBPZ, RAP1GAP2, SNX6, ZWILCH, CCDC93, MICU2, STEAP1B, MFAP3L, PORCN, PNP, DUSP5, MYO7B,
SSR3, XRCC2, TAF13, CPED1, G0S2, MLX, DONSON, TUFT1, H2BC4, ARSJ, KCNN4, LIG4, HBEGF, ZNF850, FGF5, TTLL7, CLDN12, NUP43, CAMK2D, SERPINE1, GBE1, SLC25A24, ZNF699, GCNT2, BUB3

Down-regulated or lower (250):
ABCB9, ABCC1, ADAMTS14, ADAMTS7, AKT1S1, ALDH3B1, ALDH5A1, ALPK2, AMPD2, AMTN, ANOS1, ANXA3, AOPEP, APBB1, ARHGEF16, ARSI, ASAP3, ATOH8, AZIN2, BAIAP2, BCAM, BCL2L11, BCL3, BHLHE41, BMP4,
BTBD19, C10orf95, C1QTNF5, C1RL, CABLES1, CACFD1, CADM4, CAMK1D, CAND2, CCL2, CD24, CD320, CD96, CDH23, CDH6, CDIP1, CDKN1C, CFAP20DC, CH17-296N19.1, CLCN7, CLN3, CLSTN3, CNTNAP3, COL14A1, COL18A1,
COL4A3, COL4A4, COLEC12, CRISPLD2, CRTAP, CSF1, CTSF, CYP1B1, CYP27A1, DAPK2, DBP, DDIT4, DDIT4L, DDR1, DHRS3, DHRSX, DMKN, DMPK, DMRTA1, DNAJC22, DNMT3A, DOK5, DPP7, ECHDC2, EMC10,
EPB41, EPB41L1, FAM169A, FAM20C, FASN, FBXL19, FLYWCH1, FOXL2, FOXS1, FRAS1, FUCA1, FUZ, FZD4, FZD6, GABARAPL1, GATA6, GDF6, GPC4, GPR37, GPRC5C, GRB10, GRIN2A, H1-3, H3C1, HES1,
HFE, HHIP, HMCN1, IFITM10, IGFBP7, IL1B, INAVA, INTS1, IP6K2, IRF2BPL, JDP2, JUP, KANK2, KCNG1, KCNK2, KLC4, KLF9, KLHDC3, KLHL5, LACTB, LDB1, LIMK2, LRP3, LTBP3, LXN,
MACROD2, MACROH2A2, MAP2K6, MAP3K8, MBP, MCOLN3, MDGA1, MED12, MEST, MFAP2, MITF, MKNK2, MTHFR, MXD4, MYO10, MYO18A, NFATC4, NISCH, NLRP1, NMT2, NOL4L, NPY5R, NUP210, ORAI3, OTX2,
PABPC4L, PADI1, PALD1, PARD6B, PCSK1N, PDE5A, PDGFB, PDGFRB, PIK3C2B, PIK3IP1, PLA2R1, PLAAT4, PLCXD2, PLXDC2, PNRC1, PPL, PPM1H, PRPF40B, PRRT3, PTGER4, PTGIS, PTPRS, PTPRU, PXK, RAB11FIP1,
RAB26, RAB43, RARA, RARB, RARRES1, RFTN1, RHPN1, RIMS1, RNF141, RNF150, RNF207, RP1-152L7.5, RP11-295K3.1, RRAD, RUNX2, SAMD10, SAMSN1, SEC14L2, SEMA6B, SERP2, SERPINB1, SETDB1, SH3PXD2B, SHISA2, SIX5,
SLC12A8, SLC14A1, SLC1A1, SLC22A3, SLC25A10, SLC2A11, SLC2A12, SLC5A3, SLC6A9, SMAD3, SMAD6, SORT1, SOX4, SPACA6, SPNS2, SQSTM1, SSTR1, ST6GAL2, ST6GALNAC5, SULF1, SVIL, TBC1D3B, TBX18, TCEA3, TCP11L2,
TENT5A, THRA, THSD7A, TIMP4, TM7SF2, TMEM164, TMEM25, TMEM255B, TMT1A, TNIK, TRIB2, TRIM13, TRIM16L, TRIM62, TSPOAP1, UBA7, UPP1, VASN, VIT, WARS1, ZIC4, ZMIZ1, ZNF395, ZNF883, ZYG11A

Set: Setdb1 Compacts Inactive Il1Rapl1 GSE113399 1
Study: GSE113399
